# flecainide-3418

Organism: Homo sapiens
Source: Harmonizome dataset CMAP Signatures of Differentially Expressed Genes for Small Molecules
Set type: small molecule perturbation
Association: gene-small molecule associations by differential expression of gene following small molecule perturbation
Measurement: gene expression by microarray

Increased expression (100):
- ACAD10 (acyl-CoA dehydrogenase family member 10)
- ACADSB (acyl-CoA dehydrogenase short/branched chain)
- ACSF2 (acyl-CoA synthetase family member 2)
- ACSL4 (acyl-CoA synthetase long chain family member 4)
- ADAP1 (ArfGAP with dual PH domains 1)
- ADARB1 (adenosine deaminase RNA specific B1)
- ADH7 (alcohol dehydrogenase 7 (class IV), mu or sigma polypeptide)
- AKR7A3 (aldo-keto reductase family 7 member A3)
- AMPD3 (adenosine monophosphate deaminase 3)
- ANGPTL2 (angiopoietin like 2)
- APOM (apolipoprotein M)
- ARHGAP1 (Rho GTPase activating protein 1)
- ARHGDIA (Rho GDP dissociation inhibitor alpha)
- B4GALT1 (beta-1,4-galactosyltransferase 1)
- BHLHE41 (basic helix-loop-helix family member e41)
- BTRC (beta-transducin repeat containing E3 ubiquitin protein ligase)
- C10orf95 (chromosome 10 open reading frame 95)
- C3 (complement C3)
- CACNA2D2 (calcium voltage-gated channel auxiliary subunit alpha2delta 2)
- CALB1 (calbindin 1)
- CASP8 (caspase 8)
- CCNJL (cyclin J like)
- CD44 (CD44 molecule (IN blood group))
- CD82 (CD82 molecule)
- CDC42BPA (CDC42 binding protein kinase alpha)
- CERS4 (ceramide synthase 4)
- CFAP410 (cilia and flagella associated protein 410)
- CHRNA6 (cholinergic receptor nicotinic alpha 6 subunit)
- CHST8 (carbohydrate sulfotransferase 8)
- CLBA1 (clathrin binding box of aftiphilin containing 1)
- CNOT9 (CCR4-NOT transcription complex subunit 9)
- CTBP2 (C-terminal binding protein 2)
- CTSF (cathepsin F)
- DCAF8 (DDB1 and CUL4 associated factor 8)
- DHRS12 (dehydrogenase/reductase 12)
- DOC2A (double C2 domain alpha)
- DTNA (dystrobrevin alpha)
- DTX2P1-UPK3BP1-PMS2P11 (DTX2P1-UPK3BP1-PMS2P11 readthrough, transcribed pseudogene)
- ELAVL3 (ELAV like RNA binding protein 3)
- FBXL6 (F-box and leucine rich repeat protein 6)
- FBXO2 (F-box protein 2)
- FGFR1 (fibroblast growth factor receptor 1)
- GAS2 (growth arrest specific 2)
- GIMAP5 (GTPase, IMAP family member 5)
- GK (glycerol kinase)
- GP6 (glycoprotein VI platelet)
- GPATCH3 (G-patch domain containing 3)
- H4C6 (H4 clustered histone 6)
- HNRNPA3P1 (heterogeneous nuclear ribonucleoprotein A3 pseudogene 1)
- HOXC5 (homeobox C5)
- IQCK (IQ motif containing K)
- ITM2C (integral membrane protein 2C)
- KCNJ5 (potassium inwardly rectifying channel subfamily J member 5)
- KDM8 (lysine demethylase 8 (putative))
- KIAA0040 (KIAA0040)
- KIFC3 (kinesin family member C3)
- LEPR (leptin receptor)
- MAPRE2 (microtubule associated protein RP/EB family member 2)
- MDM2 (MDM2 proto-oncogene)
- MET (MET proto-oncogene, receptor tyrosine kinase)
- MLLT10 (MLLT10 histone lysine methyltransferase DOT1L cofactor)
- MPPE1 (metallophosphoesterase 1)
- NFKBIB (NFKB inhibitor beta)
- NPIPB3 (nuclear pore complex interacting protein family member B3)
- NR4A1 (nuclear receptor subfamily 4 group A member 1)
- OPTN (optineurin)
- PBXIP1 (PBX homeobox interacting protein 1)
- PDCD4 (programmed cell death 4)
- PDE4DIP (phosphodiesterase 4D interacting protein)
- PI4K2A (phosphatidylinositol 4-kinase type 2 alpha)
- PMEL (premelanosome protein)
- PMS2P3 (PMS1 homolog 2, mismatch repair system component pseudogene 3)
- PSD3 (pleckstrin and Sec7 domain containing 3)
- RASL11B (RAS like family 11 member B)
- RGS10 (regulator of G protein signaling 10)
- RND1 (Rho family GTPase 1)
- RNF43 (ring finger protein 43)
- RPL18 (ribosomal protein L18)
- S100A8 (S100 calcium binding protein A8)
- SCAMP1 (secretory carrier membrane protein 1)
- SCAPER (S-phase cyclin A associated protein in the ER)
- SETD1A (SET domain containing 1A, histone lysine methyltransferase)
- SOCS1 (suppressor of cytokine signaling 1)
- SOCS6 (suppressor of cytokine signaling 6)
- SPTLC2 (serine palmitoyltransferase long chain base subunit 2)
- SVEP1 (sushi, von Willebrand factor type A, EGF and pentraxin domain containing 1)
- TBC1D22A (TBC1 domain family member 22A)
- TMEM242 (transmembrane protein 242)
- TMOD1 (tropomodulin 1)
- TPP1 (tripeptidyl peptidase 1)
- TRIM25 (tripartite motif containing 25)
- UPK3B (uroplakin 3B)
- VN1R1 (vomeronasal 1 receptor 1)
- VPS50 (VPS50 subunit of EARP/GARPII complex)
- ZFP36L2 (ZFP36 like 2 zinc finger CCCH-type)
- ZFP64 (ZFP64 zinc finger protein)
- ZKSCAN5 (zinc finger with KRAB and SCAN domains 5)
- ZNF137P (zinc finger protein 137, pseudogene)
- ZNF16 (zinc finger protein 16)
- ZNF500 (zinc finger protein 500)

Decreased expression (95):
- ABTB2 (ankyrin repeat and BTB domain containing 2)
- ANKRD36 (ankyrin repeat domain 36)
- ANKRD40 (ankyrin repeat domain 40)
- ATF7IP2 (activating transcription factor 7 interacting protein 2)
- BICRA (BRD4 interacting chromatin remodeling complex associated protein)
- BTBD2 (BTB domain containing 2)
- BTF3P12 (basic transcription factor 3 pseudogene 12)
- C5 (complement C5)
- CAPN1 (calpain 1)
- CCDC25 (coiled-coil domain containing 25)
- CDK3 (cyclin dependent kinase 3)
- CEP131 (centrosomal protein 131)
- CLN6 (CLN6 transmembrane ER protein)
- CPPED1 (calcineurin like phosphoesterase domain containing 1)
- CYP26A1 (cytochrome P450 family 26 subfamily A member 1)
- DEAF1 (DEAF1 transcription factor)
- DGCR11 (DiGeorge syndrome critical region gene 11)
- DMXL1 (Dmx like 1)
- DRAP1 (DR1 associated protein 1)
- DVL1 (dishevelled segment polarity protein 1)
- EAF2 (ELL associated factor 2)
- EEIG1 (estrogen-induced osteoclastogenesis regulator 1)
- EGLN3 (egl-9 family hypoxia inducible factor 3)
- ELOVL4 (ELOVL fatty acid elongase 4)
- EPPK1 (epiplakin 1)
- EVPL (envoplakin)
- F3 (coagulation factor III, tissue factor)
- FBXL15 (F-box and leucine rich repeat protein 15)
- FBXW12 (F-box and WD repeat domain containing 12)
- FLT4 (fms related receptor tyrosine kinase 4)
- FMO4 (flavin containing dimethylaniline monoxygenase 4)
- GDAP1 (ganglioside induced differentiation associated protein 1)
- GTF2F2 (general transcription factor IIF subunit 2)
- GUCY1B2 (guanylate cyclase 1 soluble subunit beta 2 (pseudogene))
- H2AC17 (H2A clustered histone 17)
- H2BC4 (H2B clustered histone 4)
- HIRA (histone cell cycle regulator)
- HOXC13 (homeobox C13)
- HPS6 (HPS6 biogenesis of lysosomal organelles complex 2 subunit 3)
- IFT70A (intraflagellar transport 70A)
- IFT81 (intraflagellar transport 81)
- IL4R (interleukin 4 receptor)
- IRX4 (iroquois homeobox 4)
- KLHL36 (kelch like family member 36)
- KRI1 (KRI1 homolog)
- LOC100287590
- LRP5 (LDL receptor related protein 5)
- LRP5L (LDL receptor related protein 5 like (pseudogene))
- LRRC37A2 (leucine rich repeat containing 37 member A2)
- LY6G5C (lymphocyte antigen 6 family member G5C)
- MANBA (mannosidase beta)
- MATCAP2 (microtubule associated tyrosine carboxypeptidase 2)
- MATK (megakaryocyte-associated tyrosine kinase)
- NMU (neuromedin U)
- OGFOD1 (2-oxoglutarate and iron dependent oxygenase domain containing 1)
- OGFRL1 (opioid growth factor receptor like 1)
- OSTF1 (osteoclast stimulating factor 1)
- PCDHB3 (protocadherin beta 3)
- PHLPP1 (PH domain and leucine rich repeat protein phosphatase 1)
- PIBF1 (progesterone immunomodulatory binding factor 1)
- POLH (DNA polymerase eta)
- PPIP5K1 (diphosphoinositol pentakisphosphate kinase 1)
- PRPH (peripherin)
- PRR14L (proline rich 14 like)
- PRRG1 (proline rich and Gla domain 1)
- RAPGEF6 (Rap guanine nucleotide exchange factor 6)
- RBM38 (RNA binding motif protein 38)
- RHBDF2 (rhomboid 5 homolog 2)
- RIBC2 (RIB43A domain with coiled-coils 2)
- RIN2 (Ras and Rab interactor 2)
- RNASEL (ribonuclease L)
- RRAGB (Ras related GTP binding B)
- SCUBE2 (signal peptide, CUB domain and EGF like domain containing 2)
- SEZ6L2 (seizure related 6 homolog like 2)
- SH2B3 (SH2B adaptor protein 3)
- SIRT6 (sirtuin 6)
- SLC12A7 (solute carrier family 12 member 7)
- SLC16A2 (solute carrier family 16 member 2)
- SLC2A6 (solute carrier family 2 member 6)
- SLC9A2 (solute carrier family 9 member A2)
- SMAD7 (SMAD family member 7)
- SNHG3 (small nucleolar RNA host gene 3)
- SPATA7 (spermatogenesis associated 7)
- TBL1XR1 (TBL1X/Y related 1)
- TRABD (TraB domain containing)
- TRAPPC11 (trafficking protein particle complex subunit 11)
- XRCC1 (X-ray repair cross complementing 1)
- ZBED1 (zinc finger BED-type containing 1)
- ZBTB25 (zinc finger and BTB domain containing 25)
- ZCWPW1 (zinc finger CW-type and PWWP domain containing 1)
- ZFHX3 (zinc finger homeobox 3)
- ZKSCAN3 (zinc finger with KRAB and SCAN domains 3)
- ZNF250 (zinc finger protein 250)
- ZNF324 (zinc finger protein 324)
- ZYX (zyxin)
